Gene set: BRD4 HT29 knockdown GSE73317
Species: Homo sapiens
Database: Enrichr library RNA-Seq Disease Gene and Drug Signatures from GEO
Study: GSE73317
Set type: genes differentially expressed between conditions of a GEO RNA-seq study
Resource: http://www.ncbi.nlm.nih.gov/geo/

Up-regulated or higher (497):
ABCC3, ABHD12, ABHD2, ABLIM1, ABR, AC010970, ACACA, ACADVL, ACSL5, ACTG1, ACTN1, ACTN4, ACTR2, ADAP1, ADCY6, ADD1, ADD3, ADGRG1, AFDN, AGRN, AHCY, AHNAK, AK3, AKAP11, AKAP9,
AKR7A2, ALDH18A1, AMOTL2, ANKH, ANKHD1-EIF4EBP3, ANKRD52, ANXA2, ANXA3, ANXA4, ANXA5, APEH, APLP2, APP, ARCN1, ARHGAP23, ARHGAP35, ARHGAP5, ARHGEF12, ARHGEF17, ARID1A, ARL6IP1, ARL6IP5, ARPIN, ARVCF, ASAP2,
ATP10B, ATP2A3, ATP9A, AXIN2, B2M, B4GALT5, BBLN, BCAM, BCAS1, BCL9L, BLTP1, BMPR2, BTBD2, C19orf33, C1orf116, CALCOCO1, CALM3, CALU, CAPN1, CAPN2, CBX5, CCNL2, CD46, CD63, CD82,
CDH1, CEMIP2, CENPF, CEP192, CES2, CFLAR, CHD4, CHTF8, CIC, CIRBP, CLDN4, CLIC4, CLIC5, CLSTN1, CLTC, CNN2, CNOT12, COL18A1, COPA, COPG1, COPZ1, CORO1B, CPD, CPT1A, CRABP2,
CRAT, CRYBG1, CRYBG3, CSNK1A1, CTSD, CUEDC1, CUL7, DAG1, DAP, DCAF7, DDR1, DENND11, DGCR2, DHFR, DIDO1, DLG5, DNM1, DNM2, DOCK1, DPP4, DSP, DST, DTX4, DUT, DYNC1H1,
ECH1, EEF1G, EEF2, EFCAB14, EFNB1, EHF, EIF3A, EIF4A2, EIF4EBP2, ELF3, ENC1, ENDOD1, EPAS1, EPHA2, EPPK1, EPS8L1, EPS8L2, ERBB2, ERBB3, ERGIC1, ERGIC3, ERMP1, EXOC4, EXT1, F5,
FAM111A, FAM234A, FARP1, FAT1, FKBP10, FKBP9, FLNA, FLOT1, FNDC3A, FRAS1, FRMD8, FRYL, FTH1, GALNT12, GALNT7, GANAB, GASK1B, GBF1, GCC2, GCN1, GFPT1, GNAI2, GNG12, GOLGB1, GPR107,
GRAMD1B, GRN, GSE1, GSN, GSTK1, GSTP1, GTF2I, H2AC6, H2AX, H3-3A, H3-3B, H6PD, HDLBP, HELZ2, HERC2, HEXA, HIPK2, HLA-A, HNRNPUL2, HOXB9, HP1BP3, HSPG2, HTT, HUWE1, IGF2R,
IGSF3, IL13RA1, INTS1, IPO7, IQGAP1, ITGA1, ITGA3, ITGB4, ITPR3, JUP, KDELR1, KHNYN, KIAA0319L, KLK10, KMT2A, KMT2C, KMT2D, KRT17, KRT18, KRT19, KRT20, KRT80, LAMA5, LAMB1, LAMB3,
LAMC1, LASP1, LENG8, LIMA1, LITAF, LMNA, LPCAT1, LPIN2, LPP, LRBA, LRIG1, LRP1, LRP5, MACF1, MAGED1, MAGED2, MAL2, MALL, MAN1A1, MAN2B2, MARCKS, MAST2, MED15, MEGF8, MGAT5,
MIB1, MINK1, MKI67, MKNK2, MLEC, MOB1A, MOV10, MPHOSPH8, MT-ATP6, MT-CO1, MT-CO2, MT-CO3, MT-CYB, MT-ND1, MT-ND2, MT-ND3, MT-ND4, MT-ND4L, MT-ND5, MT-ND6, MTND4P12, MTOR, MTRNR2L1, MTRNR2L12, MTRNR2L6,
MTRNR2L8, MUC20, MVP, MYH14, MYL12A, MYL12B, MYL6, MYO18A, MYO1C, MYO5B, MYOF, MYOM3, MYORG, NAP1L1, NAPRT, NBEAL2, NBR1, NCAPD2, NCOA4, NCOR2, NECTIN2, NHERF1, NHSL3, NIBAN2, NIPSNAP1,
NOP53, NOTCH1, NPEPPS, NPNT, NT5E, NUCB1, NUCKS1, NUFIP2, NUMA1, NUP210, OAS3, OGDH, OGT, OSBP, P4HB, PAM, PAPSS2, PARP14, PCYOX1, PDLIM5, PDXDC1, PDXK, PDZD8, PELI1, PGD,
PHKB, PHLDB1, PHLPP2, PI4K2B, PI4KA, PIEZO1, PKP4, PLCD3, PLEC, PLEKHA6, PLS3, PLXNA1, PLXNA2, PLXNA3, PLXNB2, PLXND1, PMEPA1, POF1B, PPIP5K1, PPL, PPP1R10, PRKCSH, PRKDC, PROM1, PRPF8,
PRRC2A, PRSS23, PRSS8, PSAP, PSD4, PTK7, PTMS, PTPRF, PXN, PYGB, PYGL, QARS, QSOX1, RAB11A, RAB5B, RABGAP1, RABL6, RBL2, RCBTB1, REEP3, RERE, RETREG2, RHBDF1, RHOC, RNF145,
RNF213, RNF43, ROCK2, RP11-206L10, RPL12, RPS27, RRBP1, RTL10, RUSF1, S100A10, SAMD12, SBF2, SBSPON, SCARB2, SCRN1, SDHA, SEC23A, SEL1L3, SEMA3C, SEMA4G, SERF2, SERINC2, SERINC5, SERPINA1, SERPINB1,
SGPL1, SIDT2, SIPA1L3, SLC12A2, SLC12A7, SLC2A1, SLC35E2B, SLC38A10, SLC40A1, SLC44A4, SLC45A4, SLC67A1, SLFN5, SMIM14, SNCG, SND1, SNX1, SNX19, SORL1, SPG11, SPINT1, SPINT2, SPPL2B, SPTAN1, SPTLC2,
SQSTM1, SRRM2, ST14, STARD10, STAT1, STX16, SUN1, SUPT6H, SYTL2, TANK, TAPBP, TAX1BP1, TBC1D8B, TCAF1, TGFBI, TGM2, TGOLN2, THSD4, TLN1, TM9SF2, TMBIM6, TMC4, TMC6, TMEM106B, TMEM123,
TMEM127, TMEM45B, TNFAIP2, TNFSF15, TNIP1, TNRC18, TNS2, TNS3, TPM1, TPM4, TPP1, TPR, TRAPPC9, TRIM29, TRIM44, TRIM56, TRIOBP, TSC22D1, TSPAN1, TSPAN3, TTC17, TTC3, TXNIP, UBR4, UCP2,
UGT8, UHMK1, UNC119B, UPK3B, USH1C, USP9X, VCL, VIL1, VPS13C, VSIG2, WDR1, WLS, WWC1, YAP1, YWHAG, ZC3H11A, ZDHHC20, ZKSCAN1, ZMIZ1, ZMYM2, ZNF185, ZNFX1

Down-regulated or lower (498):
FAM120A ARHGDIA RPS8 TMEM14B ETS2 RPL35 ATP1A1 UCK2 TPT1 RPL10 EPRS1 GNPNAT1 RACK1 RPS7 MCM3 CHCHD2 ETFA RPS3A KPNA2 ERGIC2 HMGA1 RPL37 RPS25 DDAH1 MICAL2
HSPA8 EIF4G2 RAN SCAF11 NME2 RAB6A DHX15 CUL4A UBE2K RPL6 XPO1 BTF3 SLC7A11 NPM1 ACAA1 KIF3B CTPS1 RAD23B TFDP1 ANP32A ALDH1A1 EIF3H TMEM14C SET HMGCS1
PFN1 TMSB10 NAA50 TKT EIF3B STT3B NSMF PPIF TSPAN8 MRTO4 TRIP13 TMEM87A MCMBP HMGB2 PPP1R14B NUDT3 ATP1B1 LDHA RPL38 HNRNPAB PSAT1 CDV3 PLK1 TFPI EIF2S2
RPS20 MYH9 CSNK2A1 PGAM5 AGR2 SFPQ NASP KARS1 RPS14 EI24 TMEM109 HSPD1 CLPTM1L KPNA3 GNB1 ALYREF ITGA6 MIF INSIG1 GTF2H1 XPO6 PRPF19 RPS17 RPL14 SNRPD2
NACA ENO1 EIF4H LRP8 MTDH HNRNPA1 PTGES3 YWHAE S100P ACAT2 RPN1 PRC1 EIF5B UGT1A10 HNRNPR UBE2D3 YWHAQ SERBP1 TRAP1 FKBP4 PKM PCNP PSMD8 TOMM40 EIF5
MCM7 TPD52L2 PSMA7 ITGB5 RPL27A HNRNPU CLIC1 KDELR2 RPL34 HMGB1P5 XPO4 EIF2A ATP5F1B RBM47 PGK1 XRCC5 KPNB1 HSP90AB1 POLR1G ARHGAP11A RPL27 ANXA10 LYZ CSDE1 RPLP0
GNPDA1 C1QBP MAPRE1 PAICS TUBA1B HNRNPH1 HNRNPM PHB1 ECHS1 RTN4 SLC7A1 DAZAP1 DCAF6 EIF1 RPS4X SRSF1 RPS23 RPL21 HMGN2 RBM12 CCT3 TRIM28 PSMD12 AP2B1 LRRC59
CTSC ANO1 MRPL13 RPL7 HMGN1 DDX21 VOPP1 NAA15 RPS3 S100A6 RPS27A HNRNPH3 SLC16A1 BHLHE41 LBR FANCI IFRD2 RCC2 SLC7A5 IRAK1 LRRFIP1 DDX18 DHX9 RPN2 DNAJA1
ATF4 MAT2A RPL5 GNAS CDK6 CYCS WDR3 SSRP1 LAD1 MCM4 UBA2 EEF1A1 IPO5 ESRP1 AMD1 STIP1 RANBP1 SRM MTAP LMNB1 UQCRH EIF4G1 XPOT CCT2 SLC38A1
PPIB NR2F2 SELENOI LARP1 PGAM1 SLC25A3 MAZ NAT10 RBMX NME1 MRPL3 RNF6 SF1 RPS6 LSR NAMPT OGA HSPH1 NOL11 HK2 ADAM10 RPL18 HSPA5 ANP32E TCP1
RPL8 GPI SNRPB HSP90AA1 RPS2 PSMB2 PSMA4 EIF3I RPL17 SCD PPIA RPL19 ABCE1 TCOF1 SAPCD2 HNRNPA2B1 TNPO1 NAP1L4 PRDX1 CS RSL1D1 TOMM70 MATR3 RPSA DDX46
RPL32 TARDBP RPL9P8 PRELID1 EIF3M RPS5 RPS11 CCT5 EREG TAGLN2 PCNA KIF5B PLEKHB2 DCP2 RPS18 SLC35F2 SYPL1 ARPP19 TOP2A CLDN2 U2AF2 CCNA2 EIF1AX FGFRL1 NUP205
HNRNPC PEBP1 CSE1L DDX3X CCDC47 SRPRA HSPA4 GPRC5A CFL1 NOP14 SLC25A5 NSUN2 RPL28 GCNT3 RPS13 HSPA9 HNRNPL IGF2 NOLC1 TXN GALNT3 ADCY3 GAPDH BZW1 PAPOLA
KLK6 CCT7 NOP56 GOT2 PTBP1 ABCF2 BZW2 PSMD11 RBM39 ALDOA ANP32B SEH1L FBL NDC1 FAR1 IDH1 SRSF2 HMGB1 PDS5A RPL7A NDUFB9 RPL4 CACYBP RPS9 EIF5A
DKC1 OAZ1 UBE2S HNRNPD PABPC1 CCT4 TUBB4B TWF1 UBQLN1 EIF4A1 TARS1 ODC1 YARS1 ILF2 RUVBL1 HNRNPA3 AK2 PHB2 PRKAR1A MYBL2 EIF3J WWP1 DHCR7 LRATD2 CALM1
HDGF ANXA1 RPL23 PTDSS1 CA12 CTTN PTP4A1 PPP1CC RPS24 TUBB H2AZ1 BCCIP KLF5 PDIA6 RCC1 WDR43 MSN PLAAT3 KITLG FTL NELFCD DIAPH1 CALR SQLE MARS1
DBI NUDT4 SZRD1 PRMT1 AHR RPL23A SMS MYC CNBP YBX1 NUDC STRAP RPL24 CANX SLC3A2 PA2G4 YWHAZ RPL18A ADRM1 RAD21 VCP BUB3 AKR1B10 MTHFD2 LGALS4
BCAP31 TUBA4A NOC2L NCAPD3 RPL15 CCT8 LDHB WSB2 NPTN RPS15A EIF6 PSMB3 AKT2 PDIA4 TCF3 POLR1D SLC1A5 RPL35A IMPDH1 POMP TRNP1 CCNB1 RPS19 ABCG2 TPI1
ST3GAL4 ATP2A2 CCT6A FERMT1 LARS1 NARS1 SYNCRIP SRSF3 PDIA3 SUMO2 CCDC86 G3BP2 TUBA1C TMPO HSP90B1 UGDH HNRNPK NQO1 S100A4 PRNP NUCLEOLIN EIF3C CYC1 HSPE1 YWHAB
PTBP3 SSB PTMA SERP1 RPS10 CDC42 COTL1 PSME3 UBB IARS1 GARS1 TUFM TPM3 CD24 TFRC GPT2 RPL7L1 TNS4 RPL23AP42 BRD4 PRPF40A FUS CALM2
